Silenced gene: ZNF709
Species: Homo sapiens
Database: CM4AI KOLF21J CRISPRi Gene Perturbation Atlas, Harmonizome

Up-regulated genes (200):
ABCC11, ABCC3, ACSBG2, ACTL10, ADAM29, ADGRG7, AKR1C2, ALDOB, ALOX15B, ANKS4B, ANXA13, AQP7, ARHGAP19, ARMCX5-GPRASP2, ARMH2, ATOH8, BAIAP2L1, BCL2A1, BMP15, BRI3BP, C22orf39, C5orf46, CA13, CASP4, CBX8,
CCDC187, CCDC27, CCDC60, CCDC83, CCL17, CD300LF, CD34, CD6, CD99L2, CELA2A, CELF3, CELF6, CFAP157, CFAP99, CFHR1, CHRNB3, CIMAP1B, CKS2, CLXN, CNTF, COPZ2, COX7B2, CPHXL2, CPSF4L, CREB3L3,
CSF3R, CST1, CX3CL1, CYP1A2, CYP26B1, DCP1B, DMRTB1, DNAAF1, DOK2, ECM1, EFCAB3, EGFL8, F7, FABP12, FCER2, FGF9, FPR3, FRMPD4, GALR2, GIMAP4, GJA3, GML, GNLY, GOLGA6L4, GPAT2,
GPR55, GTF2F1, HCRTR1, HIC1, HRG, HRH1, IFIH1, IGFBP7, IL9R, INO80, INPP5B, IQCM, IRF5, ITGAM, ITGBL1, IZUMO3, KCNA2, KCNF1, KIAA0040, KRT72, LCN2, LDLRAD1, LIMK2, LOC107986837, LOC124903317,
LOC124904542, LRFN4, LRRC10B, LRRC15, LRRC63, LY6K, MACO1, MAP7D3, MFSD12, MGAT4D, MLH1, MMEL1, MNX1, MRPL48, MSMP, MYEOV, MYPN, NAT16, NDUFA9, NHLRC4, NICN1, NLRP13, NR5A1, NRF1, NUTM2F,
NXPH4, OIP5, OR52P1, PADI6, PAX7, PCDHB1, PCP4L1, PDCD1LG2, PGM2, PIGZ, PLA2G5, POMGNT2, PPEF2, PRAP1, PRB1, PREX1, PSMA8, PSORS1C1, PTGES3, PTGS1, PWWP3A, RGPD3, RGS11, RNF183, RNF227,
RSPH6A, S100A1, SELE, SELENOV, SERPINB10, SERPINB11, SETSIP, SH3TC1, SHOX2, SIDT1, SLC28A3, SLC35G5, SLC36A3, SLCO2B1, SLFN11, SMIM38, SMPD4, SOSTDC1, SPATA22, SPATA31A6, SPATA31H1, SPATA4, SSC4D, SSMEM1, ST18,
STMND1, SUPT20HL1, TAF9B, TAGAP, TAS2R13, TBC1D3, TCIM, THOC2, TLE5, TMEM275, TMPRSS11F, TNNI2, TNRC6C, TOP6BL, TREML2, TRIM67, UCN, ULBP3, USH1G, UTS2R, XKR3, ZCCHC9, ZFAT, ZMYND15, ZNF831
